PH-797804_SNU-423
Homo sapiens, Harmonizome dataset Tahoe Therapeutics Tahoe 100M Perturbation Atlas

PH-797804 perturbation in SNU-423 cell line (Tahoe Therapeutics)

Set type: drug perturbation
Association: gene-drug perturbation associations by differential expression of gene following drug perturbation
Measurement: gene expression by RNA-seq

Increased expression (100):
SOD2 RPS12 MT2A RPS3 RPL37A VIM RPS8 HSP90AB1 RPLP2 RPL23 RPS6 RPLP1 RPS24 RPS19 KCNMA1 GBE1 RPL36 TMSB10 B2M RPL26 RPL31 NAP1L1 HDAC9 RPS13 CTNNB1
RPS25 RPL9 RPS17 RPL36A RPL5 RPS27A RPS4X IGFN1 RPL37 RPL19 HNRNPH1 NAV2 UBA6 PRELID2 RPL18 RPS18 HSP90B1 RPL7A RPL12 POFUT4 RPS14 RACK1 RPL27A RPL7 VEGFA
RAI1 PCBP2 TAF15 RBCK1 TRIO RPS27 TRA2A RPL27 EIF1 YBX1 STC2 EIF2S3 FTL RPL15 ESYT2 RPS20 ARL6IP1 EEF2 NPM1 SOX9 PTMA AKAP9 NT5C2 P4HA1 SLC41A2
RBPJ UQCRB LUC7L3 UBE2B RPS29 RPL17-C18orf32 RPL13A SRRM2 HIVEP2 HERC4 MBNL2 SMYD3 ENO2 SPAG9 ATXN1 RALGAPA2 RPS10 ABCA5 RPL28 MYL6 RPS2 GARS1 TRIM25 RPS16 EEF1G

Decreased expression (100):
- GAPDH (glyceraldehyde-3-phosphate dehydrogenase)
- FN1 (fibronectin 1)
- GLIS3 (GLIS family zinc finger 3)
- FRMD4A (FERM domain containing 4A)
- IQCJ-SCHIP1 (IQCJ-SCHIP1 readthrough)
- AKAP12 (A-kinase anchoring protein 12)
- ZMYND8 (zinc finger MYND-type containing 8)
- IGFBP3 (insulin like growth factor binding protein 3)
- DCBLD2 (discoidin, CUB and LCCL domain containing 2)
- VCL (vinculin)
- SFRP1 (secreted frizzled related protein 1)
- MARCKS (myristoylated alanine rich protein kinase C substrate)
- COL1A1 (collagen type I alpha 1 chain)
- PAPPA (pappalysin 1)
- VCAN (versican)
- ABCA1 (ATP binding cassette subfamily A member 1)
- RAI14 (retinoic acid induced 14)
- CD44 (CD44 molecule (IN blood group))
- HMGA2 (high mobility group AT-hook 2)
- CDH13 (cadherin 13)
- INHBA (inhibin subunit beta A)
- ZNF292 (zinc finger protein 292)
- COL1A2 (collagen type I alpha 2 chain)
- EXT1 (exostosin glycosyltransferase 1)
- IER3 (immediate early response 3)
- P4HA2 (prolyl 4-hydroxylase subunit alpha 2)
- COL6A3 (collagen type VI alpha 3 chain)
- ACTG1 (actin gamma 1)
- EGR1 (early growth response 1)
- TFPI (tissue factor pathway inhibitor)
- DST (dystonin)
- RAB7A (RAB7A, member RAS oncogene family)
- CTSB (cathepsin B)
- SCD (stearoyl-CoA desaturase)
- THBS1 (thrombospondin 1)
- PTPN12 (protein tyrosine phosphatase non-receptor type 12)
- IL1RAPL1 (interleukin 1 receptor accessory protein like 1)
- PDE10A (phosphodiesterase 10A)
- LOX (lysyl oxidase)
- ARL4C (ARF like GTPase 4C)
- RASAL2 (RAS protein activator like 2)
- FTH1 (ferritin heavy chain 1)
- TENM2 (teneurin transmembrane protein 2)
- CLMP (CXADR like cell adhesion molecule)
- NAV1 (neuron navigator 1)
- TPM4 (tropomyosin 4)
- KRT19 (keratin 19)
- UGCG (UDP-glucose ceramide glucosyltransferase)
- ANXA2 (annexin A2)
- IQGAP1 (IQ motif containing GTPase activating protein 1)
- NAMPT (nicotinamide phosphoribosyltransferase)
- TMEM132D (transmembrane protein 132D)
- TMSB4X (thymosin beta 4 X-linked)
- ATRX (ATRX chromatin remodeler)
- AKT3 (AKT serine/threonine kinase 3)
- NRN1 (neuritin 1)
- RND3 (Rho family GTPase 3)
- TUBB (tubulin beta class I)
- ETS1 (ETS proto-oncogene 1, transcription factor)
- PNRC1 (proline rich nuclear receptor coactivator 1)
- TANC2 (tetratricopeptide repeat, ankyrin repeat and coiled-coil containing 2)
- IGF2R (insulin like growth factor 2 receptor)
- EIF3A (eukaryotic translation initiation factor 3 subunit A)
- FBXO32 (F-box protein 32)
- BNC2 (basonuclin zinc finger protein 2)
- ZFAND3 (zinc finger AN1-type containing 3)
- ARPC2 (actin related protein 2/3 complex subunit 2)
- HIF1A (hypoxia inducible factor 1 subunit alpha)
- PALM2AKAP2 (PALM2 and AKAP2 fusion)
- ITGA3 (integrin subunit alpha 3)
- SLC35F3 (solute carrier family 35 member F3)
- THBS2 (thrombospondin 2)
- UBC (ubiquitin C)
- GRIN2A (glutamate ionotropic receptor NMDA type subunit 2A)
- NABP1 (nucleic acid binding protein 1)
- DIAPH2 (diaphanous related formin 2)
- STC1 (stanniocalcin 1)
- ITGB1 (integrin subunit beta 1)
- AHNAK (AHNAK nucleoprotein)
- JUN (Jun proto-oncogene, AP-1 transcription factor subunit)
- BTG1 (BTG anti-proliferation factor 1)
- ARHGAP5 (Rho GTPase activating protein 5)
- SLC38A1 (solute carrier family 38 member 1)
- BICC1 (BicC family RNA binding protein 1)
- ACSL4 (acyl-CoA synthetase long chain family member 4)
- IFIT3 (interferon induced protein with tetratricopeptide repeats 3)
- TCEAL4 (transcription elongation factor A like 4)
- ERBIN (erbb2 interacting protein)
- ATP13A3 (ATPase 13A3)
- GREM1 (gremlin 1, DAN family BMP antagonist)
- BASP1 (brain abundant membrane attached signal protein 1)
- WDR43 (WD repeat domain 43)
- HLA-B (major histocompatibility complex, class I, B)
- SAMD3 (sterile alpha motif domain containing 3)
- ADAM12 (ADAM metallopeptidase domain 12)
- FOSL1 (FOS like 1, AP-1 transcription factor subunit)
- ICAM1 (intercellular adhesion molecule 1)
- PHF3 (PHD finger protein 3)
- ANKLE2 (ankyrin repeat and LEM domain containing 2)
- ARFGAP3 (ARF GTPase activating protein 3)
